Ketoconazole-90 uM in DMSO-Rat-Primary rat hepatocytes-1d
Rattus norvegicus, Enrichr library DrugMatrix

Set type: genes differentially expressed in rat or human cells and tissues after a compound
Resource: https://ntp.niehs.nih.gov/drugmatrix/

Up-regulated or higher (284):
Aatf, Abcf2, Abhd2, Acta2, Acy1, Adm, Adprs, Akap17a, Akr1b15, Alb, Amfr, Ap1ar, Arfgap3, Arfrp1, Arih1, Arl8b, Asns, Atf3, Atg101, Atp6ap2, Atp6v0b, Atp6v1c1, Atp6v1f, B3galnt1, B3GNT1,
Bax, Birc2, Bri3, Btbd10, Btg3, Bzw1, C1qbp, Cad, Casp4, Casp7, Cc2d1b, Ccdc86, Ccng1, Cd63, Cdkn1a, Cdv3l1, Cebpd, Chac1, Chchd3, Chchd4, Chordc1, Ciao2b, Cisd1, Clk3, Clta,
Cnn3, Commd8, Ctsl, Cxcl1, Ddi2, Ddx21, Ddx50, Ddx54, Dennd5a, Dgat2, Dlat, Dnaja2, Dnajb9, Dnase2b, Dnlz, Dnttip2, Dohh, Dot1l, Dsp, Dusp2, Dynll2, Eef1b2, Eif2s1, Eif2s2, Eif3g,
Eif3h, Eif4ebp1, Eif5, Epcam, Erlin1, Etf1, Fads3, Fam98a, Fbl, Fbxo6, Fkbp1a, Fmnl3, Fth1, G0s2, Gadd45a, Gar1, Gars1, Gdf15, Glod5, Golga4, Gpnmb, Grn, Gspt1, Gstp1, Gtpbp2,
Hadhb, Hbs1l, Hif1a, Hip1r, Hspa5, Hspb8, Iars1, Ifrd1, Ifrd2, Ipo4, Isg20l1, Kcna2, Klf4, Klf6, Lamtor1, Lars1, Lcn2, Ldha, Lgals3, LOC100912041, LOC103690178, Lrrc42, Lsm14a, Ltv1, Lyar,
Maml3, Manf, Map2k1, Mapk6, Mat2b, Mef2a, Mgat4b, Mgmt, Mrfap1, Mrpl30, Mrpl53, Mrpl9, Mrps18b, Mrps30, Mrps7, Mrto4, Mthfd2, Myc, Naxd, Nifk, Nlgn2, Nme1, Nme2, Nop58, Npc2,
Npm1, Nsa2, Ntmt1, Nufip1, Nup153, Nupr1, Oasl, Odc1, Osbp, Oser1, Pacc1, Pcbp1, Pdcd2, Pdrg1, Pecr, Pelo, Pfdn2, Pgap6, Pim1, Pip4p1, Pitpnb, Plk2, Plpp5, Pmpca, Pmvk,
Pno1, Pnpla2, Pole4, Polr3d, Popdc2, Ppa1, Ppp2ca, Pprc1, Prmt2ip, Prmt7, Prpf39, Prps1, Psat1, Psmd4, Psmd6, Psme3, Pttg1ip, Pum3, Rab21, Rab6a, Ran, Rbis, Rbm8a, RGD1563521, RGD1565157,
Rheb, Rnh1, Rnps1, Rpf2, Rpl10, Rpl10a, Rpl12, Rpl21, Rpl23, Rpl29, Rpl32, Rps10, Rps11, Rps20, Rps3a, Rps5, Rpsa, Rrp7a, Rsad2, Rsl1d1, Runx1, Sars1, Scarb1, Sdf2l1, Sec22b,
Secisbp2l, Serpina3c, Sert1, Slc20a1, Slc25a33, Slc38a2, Slc3a2, Slc7a5, Smad5, Snrnp27, Sod2, Spsb1, Srm, Srxn1, Ssx2ip, Stk10, Stmn1, Tacr1, Tars1, Tcp1, Tecpr1, Tgif1, Timm10, Tln2, Tmem11,
Tmem147, Tmem222, Tmem256, Tmod3, Tnfrsf12a, Tollip, Tprg1l, Trappc5, Trim35, Tsc22d2, Ttc1, Txn1, Txnl4b, Uap1l1, Ube2b, Ube2f, Ube2g2, Ube2j1, Vdac2, Vdac3, Vps11, Wbp2, Wdfy1, Wdr12, Wtap,
Xpo1, Yae1, Yars1, Ybx3, Yju2b, Zc3h15-ps3, Zfp142, Zfp330, Zfp598

Down-regulated or lower (316):
Mfge8 Lsr Pgrmc1 Prdx4 Stap2 Mxd4 Psme1 Cr1l Myadm Sptbn1 Cavin3 Rnf10 Cfl1 Tes Sod1 Cdc42 Coa5 Apoa2 Sorbs2 Lamp2 Mrpl18 Acaa2 Srsf5 Atp5f1d Tm4sf4
Sult1a1 Stt3b Dpp4 Psme2 Apoe Serpina3m Wsb2 Txndc15 Cdipt Tagln Selenow Pigr Cycs Cxxc5 Gstm1 Gsta3 Ccl6 Wbp1l Serpinb9 Tst Tmem223 Creg1 Ninj1 Vps9d1 Dstn Tpt1
Ugt2b15 Psma2 HSD3B Csrp1 Atp5mf Hprt1 Plcg1 Ilk Furin Sh3bgr Mal2 Naxe Khk Copb2 Fcgrt Calm2 Pdia3 Rack1 Pnp Cpb2 Rarres2 Hnrnpm Ube2j2 Rpl39 Dynll1
Hsd17b6 Msrb1 Pon2 Plbd2 Serpina10 Dnpep Wdr1 Snw1 Abcb6 Hp Ostf1 Selenof Fam162a Copz1 Eef2 Slc22a18 Cryab Rmnd5a Tuba1b Itih3 Nipsnap3a Pdk1 Tgm2 Sarnp Agrn
Mif Vtn Pon1 Cfi Fam3a Gypc Auh Mrps12 Adtrp Orm1 Atp5mc3 Prelid1 Tmem14c Kdelr1 Ephx1 Slc25a3 Itpa Rps6 Eif4a1 Cyp2e1 Pdlim5 Maob Apoa1 Park7 Gclc
Cacul1 Psma1 Nrep Sqor Rnls Cyp4f6 Trak2 Rab17 Serpina3n Slc16a3 Rbbp7 Cav1 Prdx1 Ptpn21 Ca3 Timm8a1 Lamp1 Gc Ldhal1 Urah Cdh1 Azgp1 Pnrc1 LOC685548 Nme3
Tubb5 Spp2 Usp5 Calm3 Bcap31 Proc Vmp1 C13h1orf115 P4hb Ppp3r1 Atp5po Ndufa5 UGT1A6 Nedd4 F5 Alcam Rexo2 Mpp1 Sae1 Stat3 Tardbp Acta1 Alg5 Ethe1 Acadm
Slc12a7 Aldh3a2 Ttyh3 Cideb LOC120102456 Hrg Rbp1 Atp5f1a Pah Cxcl9 Gbe1 Mpc1 Uqcrh Rhoc Cidea Baat Bach1 Rps15 RGD1561181 Rnase4 Anp32a Akt1 Etnk1 Cxcl16 LOC120101643
Ptgr1 Gstt3 Pck1 Echdc2 Flna Sec11a Ddx6 Hikeshi Prkci Emc10 Tyrobp Slc40a1 Hmgn3 Akr1a1 Psmb10 Ctdsp1 Clu Pgam1 Cmpk1 Pkp2 Atp5mc2 Hsbp1 Psmb3 Skap2 Psme4
Sdhb Cyp2c22 Rpl6 Esd Sox4 Mpnd Lurap1l Tspan3 Cldn3 Tagln2 Apoc1 Psmb7 Carhsp1 Urod Ak3 Psmb9 Bnip3l S100a16 LOC100125365 F10 Wfdc2 Arf4 Nfe2l2 Tpm4 Nsdhl
Trap1 Rps19 Slc4a4 Mgst1 Eci3 Rnf5 P4ha2 Rnf128 Armc10 Tram1 Decr1 Mgat1 Fetub Bsg Cnp Selenbp1 Ubl3 Prdx2 Itm2c Arl6ip5 Fabp7 Pkdcc Avpr1a Egln1 Slc22a1
Tmem176a Col18a1 Dhrs1 Tmem205 Alad Tsc22d1 Hadh Tmem50a Cd74 Srd5a1 Gsta2 Akr7a3 Fam120a Apcs Stradb Egln3 Glul Higd2a Bag3 Eif4g2 Pyroxd2 RT1-Da Tubb4b Pabir1 Acadl
RGD1564906 Selenop Nherf1 Lhpp Fbxw5 Serping1 Btbd2 Swi5 Slc39a4 Atp1b1 Dram2 Cyb5a Cpn1 Pdlim1 Mtarc2
